# CRCGN017_MCF10A.WT.HP_24H:N23

Organism: Homo sapiens
Source: Harmonizome dataset Carcinogenome Chemical Perturbation Carcinogenicity Signatures
Set type: small molecule perturbation
Association: gene-small molecule perturbation associations by differential expression of gene following small molecule perturbation
Measurement: gene expression by L1000 assay

indeno[1,2,3-cd]pyrene 33.92 um perturbation at 24 h in MCF10A.WT.HP (Carcinogenome)

Increased expression (1000):
CCDC92, AGR2, OLFML2B, NANOS3, GUCY1B1, TBPL1, POLD4, COMP, PTGS2, ID2, ABCC5, KRABD4, USP6NL, WIF1, FGFR4, NID2, FBXO34, TIPARP, PDLIM3, TCFL5, RLF, CLDN4, HSD17B11, RHOBTB1, NUDT19,
GHR, SMURF2, PROS1, FLCN, MMP23B, PLSCR1, ISLR, FCGR2A, AGL, STXBP3, MEAF6, PPP3R1, SMAD7, PTPRD, RBPJL, TEAD1, GFPT2, PECR, LHX1, SLC17A2, SPON2, UBR7, ZNF280B, ZNF8, ZNF532,
SERPINF1, OBP2B, PTGDR, DYRK3, PDGFRL, ADAT1, CDH11, TCEAL1, FUBP3, UBQLN2, SFRP4, ITGA2B, PIWIL2, VPS41, ZNF329, CRYZ, XPNPEP3, FCGR2B, CAPZA2, AIRIM, FCER1G, KDM3B, S100PBP, PTAFR, DACT1,
ELF2, MAPKAPK5, LTN1, COL5A1, TMEM106B, ABCC10, FGL1, GTF2B, SYTL2, KIT, PLXDC2, LYRM1, FBXO3, EPS15, CNN3, EBLN2, TBXAS1, CCNA1, DCN, MEOX1, GABRA1, SACM1L, WWC3, LAMTOR3, NUP153,
VSX1, NCDN, CELF2, KBTBD2, RSAD2, TAF11, KCNA3, COL11A1, MEF2C, CNNM4, AASDHPPT, ZCCHC8, ASAH1, ADAMTS2, TTC9, NPIPA6, USP27X, MAP9, SYNE1, LACTB2, OPN1MW3, LIN7B, IFNB1, PARM1, IL1B,
LIN7A, RNF146, RNASE12, PSMA2, GARRE1, E2F3, HOXA10, SPIN2B, SP4, EFHD1, CNTN2, KLHL29, KLHL12, ECM2, TENM4, PAQR3, DSG2, SLC25A14, RNF170, ST3GAL1, PTGIS, NME6, PMS2, JRKL, MXRA8,
PRR14L, RSBN1, F13A1, EGF, PPP4R3B, EYA1, MORC3, XAF1, PHYHIP, SLC16A7, LPXN, SYNE2, CREB5, ZNF135, ENC1, DET1, LY6G6F-LY6G6D, NPY5R, ZNF143, ARSF, MFF, RFPL3, THBS2, ZNF85, TIMP3,
SCN2B, RAPGEF5, PPM1B, MAGOHB, FCGR1A, TIMP2, RDH14, CHFR, RGS4, ARPIN-AP3S2, SGPP2, ATP6V0A1, LDAF1, TSNAX, CELA2B, CMKLR1, HOXA3, HNRNPC, STAU2, FAM8A1, EREG, KRT23, TMEM14B, RAPGEF6, TEC,
CILP, TRAPPC11, FCHO1, ADAM9, ZNF260, SLCO1B3, TRMT11, RAPGEF2, TMEM248, TDRD12, CHRD, GOLGA8N, EMILIN1, KCNJ4, LDHC, ZP2, INSL3, NRIP2, DUSP13A, AOAH, NINJ2, ARHGAP5, COL14A1, PRKAR2B, STRA6,
NFKBIE, KCNAB1, KCNJ12, MAMLD1, P2RY6, MPC2, SLC9A2, LDOC1, ASCC3, ZCCHC2, RAB11FIP2, TLR4, ZFPM2, RCN3, CD300C, IFITM1, GATA1, LY86, PRKCQ, LSM5, FGF22, HLA-DMA, CATSPER2, PREPL, CCT6B,
TPO, PLS1, HABP2, ZNF669, MTHFD2, BMP8A, ADGRF5, CNKSR3, BICRAL, KIAA0513, GLIPR1, NEO1, SPAG16, F2R, CDKN2AIP, NXPH3, MMUT, CRISPLD2, CHRNE, ERGIC2, DAPP1, TIAM1, PRLH, TVP23B, DPM3,
COL13A1, ZNF268, HIC1, CEP15, ASB9, ZNF500, AKT3, GABRB2, HHAT, LMO2, ZNF154, UBE2W, PRSS23, ARSL, EVX1, SOCS5, ARMC8, TIMM8A, ID4, IL6, ADCY7, GGTLC1, CORO2B, PSD3, SYNPO2,
CACNA1H, FAM110D, CD300A, TRIM11, SLC12A6, C5, C1D, PDE1A, PLA1A, GRM3, CTF1, IRS1, RFPL2, ZNF573, TIPRL, USPL1, HEG1, FSCN3, CUL5, NEUROD2, PIGQ, PLAAT4, ATP6V0A2, SLC25A16, TRIM8,
KLHL3, ATP6V1B1, EPHA4, SPANXA1, KISS1, ZFAND1, TACC1, GNAI1, DPYD, AGA, GSE1, ITFG1, COPS7B, LCP2, GMEB1, TMSB15C, AP1AR, THY1, UBL3, RAP2C, PLXNC1, LRIF1, ENOPH1, NEMF, SMNDC1,
ABCA8, MROH7, LPGAT1, PRKACG, THAP10, SLC6A5, SCAF4, RRS1, ZNF514, CCDC30, OAS2, DNAJB14, TRAF6, GRAP2, CDK8, LBR, CLCN1, RBM7, GLOD4, ANKRA2, UNC13A, CDC42BPA, CYP2E1, FBXW7, MAP4K3,
ATP6V1G2, NMNAT2, TCP10L, GIMAP6, CD22, YIPF4, BET1, FBN1, ZNF26, IRF9, C2CD2L, KLHL20, LIPC, SLC38A6, TYROBP, KIF3A, MLF1, ANK3, S100A5, AKAP12, INO80D, CYRIB, KCTD11, MAD2L1, SSPN,
ISOC1, NOL4, CHST12, MPIG6B, RSPH6A, HOXA11, PLXDC1, CCP110, PPFIA4, CITED1, KCNC3, BMP2K, PLEKHG5, GPR6, AGK, DDN, PPP1R3D, CACNG1, PENK, GPR63, GFI1B, TEP1, GABRD, GPR19, GRIA3,
SLC13A2, TRIM33, DGKB, LAIR1, PAX8, SLC66A3, OLFML1, HGFAC, DNALI1, TLE6, GABRG2, RPL3L, GRIN2A, ZNF562, ZNF606, RNF144A, COXFA4, CTSO, ADH1A, FILIP1L, CHRND, CD58, CDADC1, IGF1, SLC16A8,
SOCS3, UBE2D1, UFM1, MAFG, PFDN4, NHLH1, AGAP2, PRAMEF12, TMEM50B, ITGA7, GPR132, MITF, GIPR, PDE1B, GRK1, KIF26B, ARHGDIG, ZNF506, PMFBP1, ST3GAL5, ACTN2, OVOL3, RAB27B, ZCCHC10, COL6A3,
TRIM52, HPGDS, EIF4E, AVL9, SPTBN2, KIAA1614, SCN4A, COLQ, NUDT11, MSANTD2, CRLF2, DIP2A, PDGFRB, COL1A1, GET1, BTN2A1, LYN, HPCAL4, LGALS12, CISD1, AOC2, RCVRN, IFI27, ZBP1, DNM3,
DDX60, LRCH1, ACVR1, MDM2, FNDC8, LIPT1, SSX3, PTPRS, SMC3, SMAD9, APOC2, NUAK1, RNF115, STAM, DCK, ARHGAP29, LOC100652777, PIGC, CCDC40, PPP1R12B, FPR1, C2CD5, HAUS3, MC3R, PUDP,
TRAPPC14, RLN2, CRCP, HERC3, CSGALNACT2, SYT1, SCN2A, GDF2, ITIH1, TSPAN31, IFIT5, GATA3, ANAPC10, STAT5B, SLC24A4, TMEM50A, TNFSF12, ZNF217, SLC1A6, HBE1, AGPAT3, CHIC2, PPP1R15A, ATAD2B, HPCA,
CCL16, TASP1, ZSCAN18, TRPV2, AP3M2, HTR1E, RAD54L2, GOLGA6B, MAG, HHEX, TRMT13, FPR3, MOGAT3, HTR6, WRNIP1, HSD17B6, DAAM1, PDCD10, ECHDC2, PPP1R9A, UGDH, TIMM50, SUGP2, WASF1, TG,
HHIPL2, ARHGAP8, JPH2, PHF8, PLCB4, GP9, SLCO3A1, FFAR3, GOLGA8F, CNPY4, GABRA4, CD248, TBC1D12, ULK2, KRT33B, SSUH2, PDZD7, ZNF518A, ACTR3B, PCDHGA10, SDHAF3, STAMBP, CCNL1, PKIA, ADGRF1,
MS4A4A, NFAT5, IFI44L, MED4, CPA2, LRP6, CA5A, HTR1B, SEC24D, ZSCAN16, CTRB1, LXN, HAND2, FRMD1, ADH5, GTPBP8, RRP15, KCNJ2, CRYM, FCGR3B, RAB33A, ADAMTS7, SLC4A8, GMFG, RGS7,
TMA16, TTLL7, IZUMO4, CBLL1, ITGA8, FOSB, FUT8, WRN, RYR2, SLC22A3, SHCBP1L, TMED7, ZNF34, HSF4, IKZF4, STEEP1, IDS, SNIP1, NUP42, ELOVL6, PCDHGA1, RAP1A, PITX3, AREL1, ASPN,
ODF1, SLC20A2, BICD1, NRGN, ANXA7, ARPP21, SLC12A5, DCAF4, LIMS1, URB1, BEX4, HIRA, CATSPERH, SP2, LRIG2, SPRY1, IFI6, PICALM, HOXA1, ARHGEF2, CCN5, OXCT2, CNKSR2, TAS2R4, TSPAN5,
LYZL6, CMAS, LIF, EDNRA, VWA7, METTL18, UBXN8, GREB1, BCOR, MRPS10, CENPU, NEUROG3, ZBTB7C, PCSK5, SLC35E2B, BSN, ZNF587B, CCT8L2, PLCH2, KIAA0232, APOF, CRYBB1, ACTL6A, MAGI2, NELL1,
APPBP2, ANGPTL2, GHSR, CDO1, AVIL, PAK1IP1, HLA-DMB, ELOC, PLA2G12A, SGMS1, NOVA2, OSGIN1, TSPYL4, GRIN2B, SYT12, GNL3L, DNAJC24, GCNT1, LAMTOR5, GNG10, TLR7, CPVL, CBLN1, PIK3R5, ANKRD11,
FARP2, SIGLEC1, ATXN1, DCAF16, CAMK2A, TRPV5, KCNJ8, FOXP3, ADAMTS13, RINT1, TULP2, TMEM156, HBZ, SPARCL1, SERTAD3, PARP11, DDX43, ACSL5, TXNDC9, MCUB, SPAM1, LTK, GRM4, TNF, NAV3,
XIAP, ITGA1, TMEM230, TAF5L, SCTR, DPEP1, SMIM29, IFIT2, CHRNG, PLCH1, OMD, PPM1D, RECK, SCT, PFKFB2, NPPA, CLDN9, PIGL, SYCP2, UBR2, DUS4L, USP6, WDR7, ABHD18, TNNT3,
TAS2R3, APOBR, NR2F2, CLPS, ADCYAP1R1, CTRB2, ERMAP, MILR1, PPP1R10, CLCC1, HBQ1, CEP76, PGK2, OR2H2, VSIG4, CCIN, GFRA2, CCL4, ST8SIA4, RMC1, DAZL, POLI, RRH, ZIC4, LECT2,
PDE4A, MYOZ1, SPANXB1, NPRL2, ADAM30, FIS1, DDHD2, GLI2, RBM48, MYNN, TEX11, SAMSN1, EFR3B, SYN3, CLK4, BCL7B, SNRNP40, KCNIP2, BLZF1, DOC2A, MOG, RIT2, EMC10, ACTL7A, MRPL19,
UNC50, PPP1R2C, ABHD11, ACADSB, DUSP28, GRM1, COA1, ALMS1, PER2, TOGARAM1, YRDC, ATG10, PLA2G7, MEPE, RHBDF1, KCNK1, TRIM46, CRX, CD160, APBA2, MAPK10, NLK, NMT2, NAA16, RECQL,
ZBTB7A, ADPRH, MED21, CLN8, LMO7, HSFX2, GYG2, PRR5L, DPP8, KCNA1, KIF1A, PYGM, PRDM16, FAM3C, DPM1, GEMIN7, MYOC, TSKS, RGSL1, TLR1, CDX4, HTR2B, DHRS2, IGFBP5, PDE6B,
SMC5, ASIC3, POLR3F, COIL, HDAC2, ZMYM1, HOXA10-HOXA9, DGKI, N4BP2L1, USP29, MFAP5, RGPD1, FAT4, HYAL4, SEC14L4, MINPP1, CRB1, SMAD5, SPCS3, NAP1L3, DDX6, THBS3, SLC6A1, EPS8, DDX4,
KLRG1, ACTL8, PKDREJ, HECTD4, NDST3, JARID2, MNAT1, NLRP2, OPN1SW, SMG1, TFR2, ZNHIT6, CD53, PCDHGA8, ZNF175, ARHGAP26, USP19, FGD2, KCNC4, AHR, HERC1, RNASE6, ATP2A1, CACNG2, ADRA2C,
HEMK2, NANOG, FBXL8, GUCY1A2, CD38, IGSF6, CGRRF1, MUC4, ARL4C, ZNF350, SMG7, EID1, WNT2, LRRC20, HNRNPH2, ALDH2, SMIM41, ALPK1, EDAR, H2AJ, AGRP, GOLGA8A, TRPC1, RIPPLY2-CYB5R4, S1PR2,
VASH2, CYP3A7-CYP3A51P, ATG2B, FOXI1, OPCML, ALG11, FCGRT, TMCO1, ITGA4, TMEM151B, HSPA1L, GTF2A1, MUC16, TNMD, GPR21, OPRD1, PXDNL, NME5, TNNC2, MAP7D3, TAX1BP1, PRKCG, ZPBP, CPZ, SGCG,
TPPP, EXO5, SETX, CASQ1, SETD6, PGM5, VPS13A, F13B, CDC42EP2, SENP6, CDK13, SNAP91, RSF1, IL1RAPL1, AMELY, NUP54, ZNF208, CD4, DNASE1L2, ZNF257, TRMT1L, CFAP69, ENTPD2, HIGD1B, CACNA1B

Decreased expression (589):
KRT14, CCDC86, HMG20B, MSN, ECH1, SEC61A1, DDIT4, PSMD2, MT2A, PLOD3, TM9SF3, SPAG7, SDHB, CCT5, MRPS2, UQCR10, PGAM4, RPS6KA1, POLR2I, ABCF3, STUB1, PFN1, TUBA4A, CSK, AKT1,
INTS3, ATP5F1B, MRPS16, ETFB, HSD17B10, PLK1, GFUS, MRPL12, TKT, CDKN1B, PRPF4, ANXA2, HSPB1, ARFIP2, LOC112694756, OXA1L, VAT1, NFKBIA, HSPD1, CCT3, PUF60, MICALL1, TNIP1, ADGRE5, PNKP,
PLCB3, CCT7, NIPSNAP1, RPL8, DDB2, ILK, PAFAH1B3, MZT2A, MMS19, TUBB4B, TUFM, PRMT5, SMARCB1, SHC1, P4HB, DUS1L, AAAS, CDPF1, CDK4, RIC8A, SORBS3, MVP, TLCD3A, CALR, SLC6A8,
YME1L1, NAA10, CANT1, TWF2, AATF, COG4, GPS1, RBM42, NUDC, FPGS, MT1X, KARS1, UBE2S, BCKDK, BAD, PES1, HRAS, PSME2, AP2M1, POLR2E, SMYD5, CD81, TMED10, ENO1, PARP1,
RPL3, HLA-A, MZT2B, MYBL2, GADD45GIP1, HSPE1, TMEM214, WASHC4, KIF2C, UBC, ZNF747, TFDP1, PYGL, SRMS, USF2, HGS, CIB1, SSR2, UBE3C, UQCRC1, TRPC4AP, NDUFA9, BLCAP, ZYX, GYS1,
LAGE3, APEH, RPL4, EIF2B5, STXBP2, TRIM28, CNN2, NAP1L4, RPL11, VPS4A, HLA-B, HACD3, EIF4G1, SLC25A1, AURKB, NQO2, TUBB6, MGAT4B, TMED1, PTBP1, TSR3, EIF4EBP1, PLOD1, MAPKAPK3, PPP2R1A,
OAZ1, CARM1, AFG3L2, AMDHD2, SDHA, FAH, ATP5F1A, SPOUT1, EFNA3, STX10, IMMT, RPL18A, SCARB1, IMP4, C1QBP, ATP5F1D, STAP2, TRAP1, IRAK1, CARMIL1, TMSB10, CLTB, TCTN2, HSP90AB1, RANGAP1,
VDAC2, PMPCA, RBM10, ASF1B, MRPS7, CTNNAL1, CDCA4, TUBG1, SIRT7, PIP4K2B, MPDU1, CLPP, UNC119, RPL19, GRINA, GSDMD, ERAL1, EDF1, ANO10, PNPLA6, RNF220, SIGMAR1, ECHS1, RPL27A, ARHGDIA,
ECSIT, APEX1, PLIN3, HEATR1, CHMP7, CNBP, CLK3, SAC3D1, RXYLT1, TGFBR2, HLA-G, NT5DC2, CBX4, RPL30, SCAP, ACAA1, PSMD3, KDELR1, MYDGF, POTEF, FAAP100, CDC25B, ATP5MC3, VCP, ATOX1,
RNF126, NELFB, TARS1, MDH1, HPS6, MRPL4, GRHPR, PA2G4, HSPA8, H1-10, CCNI, NME2, BSG, COL17A1, RPS9, APH1A, TAFAZZIN, HDHD3, MTX1, MYBBP1A, DEAF1, PPP1R13L, ANP32B, DHX30, GMDS,
AVPI1, CUL4B, CS, PEBP1, HLA-C, OSGEPL1, CDK2, COX6B1, RPLP2, PRKCD, BCR, ENTREP3, NCLN, RPS5, SLC25A28, BCKDHA, EEF2, DNM2, TYK2, NINJ1, PLP2, NPLOC4, RUSC1, FXYD5, AP2S1,
SF3B4, GNAI2, SAP30BP, RTCB, GTPBP6, PSMB1, EIF3G, SLC38A10, NR2F6, RUVBL2, ASCC2, TLE5, PCBD1, MTARC2, MRPL30, HARS1, INF2, BIRC5, UBE2M, CDC42BPB, RPLP0, AXIN1, TUBB2A, FABP5, HACL2,
DGAT1, PABPC1, CEBPA, MAP2K2, CABIN1, DNAJC5, SNX15, COLGALT1, PABPC3, GMPPA, DYNLL1, BCAP31, SH3GL1, MAN1B1, FAM50A, AKR1A1, G3BP1, PDCD6, PSMD5, RBM38, BRMS1L, HADHA, GDI2, SMARCD2, PFKP,
PSMB5, ALDOC, EIF3B, CARS2, TBC1D16, CD151, ATF6, CBR1, FARSA, SNX17, ATP6V0B, TXNDC5, POLDIP2, FDXR, TSPO, FLOT2, NUP85, FOXD1, ERP29, HAUS7, PTGES3, ATF4, NRBP1, ABITRAM, LIMA1,
LASP1, MAN2B1, TECR, PPP1R14B, RPS8, AAMP, RPL6, NABP2, TOMM40, HDAC3, RBKS, RPL29, LAMTOR2, HNRNPF, ST6GALNAC4, ITPKB, MOGAT1, COQ9, HNRNPAB, EFNA1, BLMH, IMPDH2, ETFA, SLC25A3, ITGA5,
SEC61B, NDUFS6, PSMC3, RPS17, POP5, THAP7, FTL, FLNA, ATP6V0C, COTL1, PER1, METTL8, COL4A2, DHCR7, RPS2, TRAF4, PRKAG1, CCT4, SUPT6H, MAP3K2, SREBF1, ARHGAP4, RXRA, TNFRSF10B, RPL14,
ZNF16, PRSS21, RRM1, ACOT7, TMED9, AARS1, PSMD8, CERS2, RPL36, MAPK3, CHCHD3, FTSJ3, RPS29, ST20-MTHFS, PSMB7, EVL, RPS4X, AHCY, SLC7A5, GPX4, MTA1, SFXN3, JTB, SH3BGRL3, RPL36AL,
FLT3, CLN6, RPS12, MECR, PTDSS2, RSAD1, CARHSP1, PCCB, PRPF31, ZW10, HNRNPUL1, CDC37, LAMB3, ATRIP, PITPNB, RPS27A, SRSF9, ANGPTL4, STEAP3, KAT2A, MALT1, B4GALT2, MRPL24, FTO, B4GAT1,
ACTG1, MARK4, ASCC1, PWP2, CIRBP, RPS13, COPZ1, SHMT2, PTOV1, PMF1-BGLAP, RPL13A, MFAP2, DCTD, NSMF, EXOSC10, FAM3A, TCOF1, ALG3, PSMD9, PSMD4, PSMC5, CASZ1, FKBP5, SDHAF1, SLC67A1,
TBC1D1, TDP1, POLR2H, ENDOG, EIF4H, YIF1A, ACSF2, RPL12, XRCC6, B2M, ETHE1, EEIG1, RALB, ECI2, RPLP1, CBR3, PNPLA3, USH1C, NME4, SLC25A6, RPS24, UBA1, S100A2, GMPPB, MAGI1,
AUP1, NDRG1, ACOD1, CLASRP, ACY1, HSPBP1, RPL37, UQCRFS1, RPL32, CDA, ASAP1, USP13, XPO6, DDB1, TBC1D10B, RPL18, SRPRB, MRPL23, PSMB6, GCDH, RLIM, PSMB8, WDR18, RPL28, MAPKAP1,
FLNB, MAP3K6, ERC1, PPP1R26, EXOSC4, EEF1A1, ILF2, RPS16, DYNC1H1, NECAB3, CENPX, CALML4, ITGA6, SNRPA, GRN, AHSA1, HOXB7, ADISSP, RPS10, HSP90AA1, PSMB4, SLC17A9, TTLL12, TMBIM6, IFRD2,
NOLC1, SARS2, NOP56, PHF10, DDX23, SNX11, DAZAP1, ANXA8L1, GNB2, CTTN, SLC9A1, CDCA3, NOP16, SH3D19, CDK5RAP2, RPS3A, BRD9, LPCAT1, MMP24-AS1-EDEM2, OS9, TBCB, RAN, GNPAT, GAPDH, GOT2,
PNO1, DLGAP3, ATP13A1, ESYT1, CDIPT, OLA1, ADIPOR2, PCBP1, MPST, RPL38, FSTL3, SPG21, ACIN1, GIPC1
